# TMEM89

Organism: Homo sapiens
Source: Harmonizome dataset LINCS L1000 CMAP CRISPR Knockout Consensus Signatures
Set type: gene perturbation
Association: gene-gene associations by differential expression of gene A following perturbation of gene B
Measurement: gene expression by L1000 assay

transmembrane protein 89 (NCBI Entrez Gene Database, 440955)

Increased expression (250):
S100A8, MMP7, LTF, HBB, TACSTD2, KRT13, ARID4A, FXYD3, TNFSF10, SFRP1, S100A9, AQP3, EEF1A2, MGP, S100A7, CXCL12, PDZK1IP1, GAPDH, S100P, MSMB, C7, MYBPC1, LCN2, LPAR6, DLK1,
PDE4B, NPY1R, GABRP, ZDHHC6, FABP7, SLC6A14, SERPINA1, FGF13, ARHGEF3, NDN, COL15A1, PSCA, LUM, KRT19, TM4SF1, SRPX, PDZRN3, DES, SNCA, NRN1, KRT15, PEG3, SPARC, FHL1, IL1RN,
GLOD4, ACP3, MAL, LYZ, ALDH1A3, ARG2, TCN1, SERPINA3, CSTA, GYPC, PLN, TFF1, SPRR3, CPVL, NELL2, EHBP1, CHRDL1, STEAP1, GAS1, ACTA2, SLC1A1, DAXX, ANXA1, LY6D, CLDN10,
GPX7, VLDLR, CNN1, SORBS2, TSPYL5, GNAS, PLCB1, PI3, FABP4, LMOD1, COX7A1, H2AC25, CFI, NCOA4, IFI16, MYO1C, GCH1, SLC6A8, TNS1, PHLDA1, KRT7, TRIB2, EHD3, MUC5AC, TSPAN8,
CETN2, F5, C3, ZNF185, KCNJ16, LMO2, PRAME, MSLN, TSPAN1, COQ8A, VCAN, KLK3, PDLIM3, PBX1, CDH3, GPC3, GUCY2C, ALOX5, GREB1, QPCT, LDB2, KYNU, H1-10, RHCG, DCN,
NIBAN1, CSGALNACT1, SLC4A1, PRRX1, HSPB7, SSPN, SORD, SELL, S100A12, LEF1, RNF144A, GALNT3, SNX10, CADPS2, AZGP1, OGN, IKBKE, PRKD3, ADRA2A, CARHSP1, ATRAID, ABHD10, ARPC3, RBM34, CD93,
ANXA10, MYD88, SORBS1, GATD3, NHERF1, FABP6, THYN1, PRKACB, LINC00623, SH3YL1, IGFBP5, HOPX, UBE2E3, LGALS13, ASPN, IMPDH2, MEIS2, AOX1, TMEM158, GIMAP4, CSRP3, SERPINB6, BMAL2, YPEL5, MOXD1,
KLK2, RNASET2, HS3ST1, STON1, FZD6, ACP1, DNAJC12, MREG, MME, FMO2, AKAP7, NR2F1, EPRS1, FBLN5, GYG1, COQ9, LXN, LGALS3BP, UGT2B28, EIF4EBP1, BHLHE41, TGM2, PODXL, CHST15, LHFPL6,
IDH2, PRIM1, RGS10, ALDH3A1, SVIL, SLC5A6, PGD, ACSF2, PRKAG1, NDUFB5, PDLIM5, TMX4, PRKCH, SLC12A1, CEMIP, PRF1, NKX3-1, CHGB, RARRES1, VAPB, GRB7, CCNG1, TLR4, MEIS1, GMPR2,
COG7, PIGP, PRKCA, SNHG32, PDE6D, CTSH, TYRO3, BEX4, CXCL5, ARHGAP6, SH3GLB1, ELK3, PHB2, PLLP, POU4F1, RASGRP1, POSTN, SEPTIN6, NIPSNAP1, AHSP, RALB, ACYP2, HERC5, HIGD2A, CYRIA

Decreased expression (249):
TIMM22, SNX11, PUF60, SLC38A1, AUTS2, CBX1, BASP1, CDH17, MAP7, CGA, BRD2, ACKR3, FTH1, COMP, ZBTB38, NVL, UGT2B17, EPHB2, BRD4, SCGB1D2, GOLIM4, MBL2, WASL, KLF5, WSB1,
EFNB2, FBN2, ANKRD11, CLU, SLC12A2, PEG10, GPR37, SCGB2A1, TPSAB1, CLCA1, KLF13, DYNC1LI2, NOTCH2NLA, JMJD6, CA12, SCRIB, NAA15, PDPK1, SPAG9, TENT5A, SLC75A1, NAV2, ENPP2, ANKRD12, CPM,
RNASE1, SLC26A3, NOTCH1, ZBTB20, SMAD7, SYBU, AKR1C2, PTK2, SIRT3, TFF3, GAS6, DACH1, USP7, LAPTM4B, TOB1, ITGBL1, PCK1, DSP, RGS3, CXCL9, FOXF1, PHACTR2, ABCG1, NBPF10, CLC,
ZG16, AGAP1, LGALS4, RXRA, TGFBI, SRSF10, AKR1C1, HMOX1, FBXW12, MS4A12, LRP8, TSC22D2, SFRP4, SOX4, ABCA2, ATP8A1, SPINK2, USP47, CHD4, DEGS1, GPR88, MYLIP, RAB40B, CXCL10, DDX3Y,
KIF5B, LITAF, CHD1, ARMCX3, PLOD2, SCAF4, SCGB2A2, EXPH5, MYC, UVRAG, ATP2B1, BMP2, SENP6, CNOT4, NOX1, ZMYND8, FERMT2, TOX3, NPC1, SPIN1, HP, ANKRD10, CREB1, KCTD5, SYNGR3,
SYNJ2, ZNF721, BMAL1, HSPA5, IL18, RAPGEF2, PLEC, BOP1, TSPAN5, NFAT5, SLC20A1, ISG15, MAN2A1, TOB2, RAB14, ATP8B1, KIF1A, BLNK, IRX5, KLF6, ZNF91, CRLF1, MUC2, AHCYL2, PPFIA1,
UGT2B15, KLF9, SPINK1, C21orf91, GNA11, ZNF160, MYO6, KDM5A, AXL, NFIC, CTSZ, EFHD1, SFN, GAB2, PBX3, EXT1, CTBP2, NINJ2, PLAAT3, TUBA4A, PIGR, KCNJ2, LMNA, CPSF1, RAD21,
CFTR, WASHC5, DNAJC2, ARG1, PMP22, SWAP70, SLC7A11, TPD52, UBR5, MYL1, CALCA, PER2, SNX7, TBL1X, KRAS, AGO3, MAFG, PON2, AGRN, CUX1, DUSP2, GSE1, CPA3, DHX15, CIT,
ATP7A, STK26, DNAJB14, AOC1, GSR, DOCK9, INSL3, WWC3, TTC39A, DSE, RNF115, KLK5, SPP1, SQSTM1, CHORDC1, ENPP1, PENK, NPR3, C8orf33, TUFT1, TDO2, PRG2, EIF1AY, MAP3K8, ERAP1,
EIF4G3, BTG1, SFTPB, RPS4Y1, TFAM, SLC35D1, FAM110B, HAUS2, FST, NECTIN3, SPRY2, ARSL, CD81, SLC3A2, SLC29A1, CDC20, MGRN1, HSPA6, SLBP, MXD4, HNRNPA0, GAL, NEAT1, CSNK1D

Link: https://ncbi.nlm.nih.gov/gene/440955
